Set: Class Odorant Enhancer Ec GSE133819 1
Species: Mus musculus
Database: Enrichr library RNAseq Automatic GEO Signatures Mouse
Study: GSE133819
Set type: genes differentially expressed between conditions of a GEO RNA-seq study

Up-regulated or higher (250):
1600014C10Rik, 5430401F13Rik, Abcb11, Abhd2, Acta2, Adamts20, Adat3, Adgb, Adipor2, Aen, Ak7, Akap14, Alg8, Ankrd11, Ano5, Anxa11, Arhgef5, Arl8a, Arnt2, Atg16l2, Atp10b, B3gnt4, Bahcc1, Bmp4, Ca11,
Cables2, Camsap2, Catip, Ccdc146, Ccdc17, Ccdc180, Ccdc24, Ccdc78, Ccl9, Ccn2, Ccnl2, Cdc14a, Cdhr18, Cdhr3, Cdk8, Cemip, Cfap161, Cfap43, Cfap46, Cflar, Cimip2b, Clock, Cmbl, Coa4, D5Ertd579e,
Dcun1d3, Ddx31, Dhrs9, Dhx37, Dio2, Dipk1a, Dlec1, Dnah10, Dnah12, Dnah5, Dnah6, Dnah7c, Dnali1, Drc11, Duxbl1, Eif1a, Eif3j2, Erfe, Erich2, Etf1, Fah, Fam181b, Fam187b, Fblim1, Fbxl22,
Fhl1, Filip1l, Fitm2, Flt3l, Fnbp4, Fosl2, Foxd3, Fsd2, Gcnt7, Ggt5, Gm14308, Gm15120, Gm15590, Gm16061, Gm20605, Gm20661, Gm21149, Gm21976, Gm27029, Gm5938, Gm6619, Gm7694, Hddc3, Heg1, Hexim1,
Hsd17b14, Icam2, Ikbke, Il10ra, Il18bp, Il22ra1, Josd1, Kdm2a, Klf6, Klf9, Klkb1, Lars2, Lats2, Ldlrad1, Lgr5, Lifr, Lmtk3, Lrrc27, Lrrc71, Lrrc8a, Lsm7, Mafg, Mafk, Man2a2, Map2k7,
Map3k13, Mdm2, Mettl25b, Mical2, Mims1, Mrgprf, Mrpl48-ps, Mrps2, Msr1, Mtrnr2l7, Myom1, Nedd9, Nek5, Net1, Nfkbia, Npas2, Nufip2, Nup98, Ocel1, Olfml1, Or14a257, Or14a258, Or14a259, Or2ag2, Or2ag20,
Or2d3, Or4p8, Or4z4, Or51f1e, Or51f2, Or51l1, Or52e19b, Or55b3, Or5ae1, Pdia2, Peds1, Per1, Pfkfb2, Phc1, Phf1, Pkdcc, Pak1, Plac9, Plk3, Plxna2, Polr3f, Pprc1, Prss12, Ptger1, Pvr,
Rasl11a, Rassf10, Rccd1, Rgs22, Rhbdl1, Rin3, Rnf125, RP24-152F23.1, Rsph10b, Rtf1, Safb, Scnn1g, Serpina3m, Serpina3n, Sgk1, Sh2b2, Sh3gl3, Sik1, Slc16a8, Slfn2, Slx4, Snrnp48, Sntn, Sox8, Spag16,
Spag17, Spata18, Spty2d1, Stk17b, Syt10, Syvn1, Taf4b, Tbata, Tcf24, Tctn3, Tent4b, Tent5a, Tmem232, Tmem71, Tmem88, Tnfrsf11b, Trim3, Trim34b, Trim39, Trp53inp1, Trpm6, Tsc22d2, Tsc22d3, Tsku, Ttc16,
Ttc29, Ubald1, Ube2d-ps, Ubp1, Unc45a, Uox, Usp36, Usp42, Utp15, Wdr93, Xlr3a, Xpnpep3, Xrra1, Zbtb40, Zbtb43, Zfp335, Zfp386, Zfp598, Zfp646, Zfp74, Zfp865, Znrf1, Zp2, Zswim5, Zyx

Down-regulated or lower (249):
2010315B03Rik, 2700099C18Rik, 4930522L14Rik, 4933407L21Rik, Aamdc, Akap7, Akr1e1, Alas2, Anapc13, Anln, Apol7b, Aqp11, Armh4, As3mt, Ascc1, Avp, AW146154, Bbs4, Bbs9, Bex4, Bhlhb9, Blvra, Btbd8, Ca2, CAAA01180111.1,
Cacnb4, Caly, Cby1, Ccdc13, Ccdc61, Ccnd1, Cdkn3, Cep15, Cfap20, Cfap95, Chst9, Cirbp, Cisd3, Col9a1, Coq4, Cradd, Cutc, Cyp3a13, D030025P21Rik, D3Ertd751e, Dclre1a, Dcpp2, Dcpp3, Dkkl1, Dnal4,
Dpyd, Duxbl1, Dynlt1b, Dynlt1f, E130114P18Rik, Ech1, Eci2, Ect2, Eef1akmt2, Efhc2, Eif2d, Elapor2, Fbxo16, Fignl1, Fmo5, Fra10ac1, Frat1, Fsip1, Gal3st2, Galnt15, Gkn3, Glod4, Glt28d2, Gm10146, Gm21778,
GM42688, Gm4724, Gpr162, Gstt1, Gucy1b2, Gvin-ps4, Gvin1, Gvin3, Gvin4, Has2, Hba-a1, Hbb-bt, Hdac11, Hdgfl3, Hey2, Hrnr, Hsd17b11, Htatip2, Ift22, Ift74, Iftap, Josd2, Kbtbd13, Kctd14, Kctd16,
Ldaf1, Lekr1, Lias, Lig1, Lonp2, Lpcat2, Lrrc28, Lrriq1, Lsm3, Maged2, Mrpl27, Mrpl40, Mrpl51, Mslnl, Mtrf1, Mybl1, Myo7a, Nap1l2, Nap1l3, Nap1l5, Nat8f3, Ndufa13, Ndufc2, Nfyb, Nsmce1,
Nt5c3b, Nxpe4, Oprk1, Or10a5, Or10ad1c, Or10ah1-ps1, Or10d4, Or10j2, Or11g25, Or13a1, Or13c25, Or13n4, Or14c39, Or14c40, Or14c41, Or14c45, Or1s2, Or2aj6, Or2c1, Or2d2b, Or2d3c, Or2h2, Or2t43, Or2t46, Or2w1,
Or2y14, Or4c108, Or4c3d, Or4f14d, Or4k15, Or51a5, Or51ac3, Or51ai2, Or51e2, Or51f1, Or51r1, Or51s1, Or52a5, Or52a5b, Or52ab2, Or52ac1, Or52b4i, Or52h7, Or52j3, Or52k2, Or52m1, Or52r1c, Or52s19, Or52s1b, Or52s6,
Or52z13, Or56a4, Or5ae2, Or5al5, Or5b24, Or5j1, Or6p1, Or7c70, Or7d11, Pcdhb11, Pcdhb9, Pex7, Pgap2, Pgpep1l, Pirt, Plac9, Plek, Pold1, Polr2d, Ppa1, Ppp1r3c, Prim1, Ptgir, Ramac, Rbks,
Rps4l, Rps6ka6, Sdr42e1, Septin10, Sh3bgrl, Sirt3, Slc22a20, Slc37a1, Slc67a2, Smim8, Snca, Spcs1, Srd5a2, St3gal4, Stmn4, Sult1d1, Sult6b1, Susd3, Sybu, Taar2, Tbc1d7, Tfb1m, Thnsl1, Tm6sf1, Tmem106c,
Tmem126a, Tmem126b, Tmem254, Trim12a, Trim30d, Trim34a, Trim5, Tstd1, Ttc5, Ttll13, Ubb-ps, Uckl1, Vat1l, Vmn2r74, Vps45, Blm, Wdr86, Whamm, Wscd1, Zfp40, Zfp595, Zfp941, Zfp955b, Zkscan5
